Gene list: VX-661
Species: Homo sapiens
Database: Enrichr library LINCS L1000 Chem Pert Consensus Sigs
Set type: genes differentially expressed after treatment with a drug or compound
Resource: https://maayanlab.cloud/sigcom-lincs/#/Download

Up-regulated or higher (246):
CWH43, TPCN1, MAOA, GOLT1B, CTSB, FOSB, APOBEC3B, SV2A, IPCEF1, PNMA2, WFDC2, PIGR, CSGALNACT1, AK1, AP1S1, CNN1, ARPC1A, PTDSS1, NVL, SPAG6, PFKP, KIF1B, TNIP1, OXA1L, RNF167,
NPY, TAF10, DLX2, TUBB, TARP, TNFAIP3, TBCB, ASB9, SLC39A8, SLC4A4, PTP4A2, LBH, CRMP1, TPI1, LAPTM4B, ENC1, PRF1, S100A3, PDLIM3, SPANXC, VANGL1, MLXIP, SLC25A46, TMOD1, CHFR,
TMEM255A, NPC2, ACADL, TNFAIP2, ATP8A1, PHB2, TFR2, G6PD, FSD1, ADD2, GSDME, GRINA, SPCS1, SDHAF1, PTPA, BCAS3, ALOX5AP, SNRPB, OPN3, TAPBPL, SET, LEFTY1, GGT1, ABL1, IFRD2,
PALLD, KHDRBS3, SEL1L3, LGALS3BP, SPATA20, LCP1, BZW2, C1QA, TNC, HSPB8, SCG5, IKBKE, LTA4H, CST3, GNAL, IDH1, HACD1, UBE2S, TUBA1A, ACTB, MLPH, ZYX, TSPYL5, ALOX15B, MAP1B,
ZBTB16, MRPS12, CLPP, SORT1, DLGAP5, MPO, CITED2, PPP2R5E, EXOSC4, LYPLA1, TPM4, IGFBP2, AR, DNM1L, CXCL5, NSG1, CTSS, COL16A1, IL2RG, HLTF, ACP2, FOXG1, PON3, MSRB2, CSRP1,
DCK, DAZAP2, HLA-DQA1, SLC25A14, VWA5A, BTBD2, INHBA, ZDHHC4, CCN5, ACOT9, OSBPL9, PFN1, HNRNPUL1, HNRNPA0, BEX4, PRKCZ, GAL, GATAD2A, SLC12A8, LIPG, AKR1B1, PDGFRL, KDELR1, COL4A6, PIP4K2A,
IL32, AP1G2, LMNB1, FAM171A1, MAN1C1, NUP85, NTRK2, GGH, NRN1, CLASRP, TAGLN2, S100A2, E2F2, TUBB2A, ACAP1, FCER1A, SLC7A5, IGLL1, TRIP6, MARCKSL1, UCHL1, APH1A, HSPA8, CYB5A, CNTNAP2,
ST3GAL5, CHP1, ARMCX2, PTEN, ENO1, SRRM1, TAF15, S100A7, ZBTB38, RIMS3, TIMP1, PTN, INSM1, PLS3, LIMCH1, RNASE6, CYC1, YBX3, CDC42, PRKAR2B, KDM5B, COL4A5, ID3, MYLK, NKX2-1,
USP48, BCAP29, COL9A2, FCGBP, MLF1, POLR2I, EREG, UBE2M, C1R, CXCL12, TMEM14A, TBL2, ARF3, CD86, RNF144A, TCIM, RAD23B, ITPR1, NID2, PITRM1, M6PR, GCLC, PSRC1, DEGS1, COCH,
JCHAIN, VIPR1, RBP1, TFPI2, RAB5C, PTPN7, BEX3, DLD, CRYM, MTA1, ACP5, AK4, KYNU, PIEZO2, GATA2, FTO, LSP1, PDE4A, SELENOW, GSPT2, GPX3

Down-regulated or lower (241):
S100P ZNF586 ALDH1A1 IL17RB FZD6 DEFA4 ELOB TENT4A CHSY1 REV3L SCGB2A2 STX7 CLIC5 GSDMB ANPEP MTF2 ARNT2 GMFG RAB11FIP2 EPCAM TCF12 REV1 CAPN2 NOTCH1 DAXX
SLC26A2 EVA1B MX2 PAQR4 COQ8A VEGFA LGALS4 ANO1 TAF1D MSLN IFI44L ENPP2 SELENOP SLCO4A1 CIAO3 MAMLD1 INSR WDFY3 PLSCR4 LMO2 UBE2B PHLDA1 CD93 MSANTD2 LGR4
DOCK9 ADIRF IFI27 INPP4B ENOPH1 UXS1 SLC30A1 NPIPB3 ZFP36L2 DSP CXCL8 FABP4 SCGB1D2 RND3 STX3 ZNF721 ELANE DEFA5 GRB7 APOLD1 F5 DDX21 NINL RAB11A GRHPR
JMJD1C ADGRG2 FGA CXCL14 TFF3 INHBB FEZ2 SPP1 CHN2 NFATC3 ADAT1 MTMR11 CHN1 SERPINA1 ECI1 DDAH2 RAMP1 IFI6 PPP3CA PCK1 TGFBR2 PPFIA1 SEC62 DKK1 VSNL1
KLF2 CFD SOX9 RNF128 KCTD12 RAB21 FOXD1 MYRF TXNDC9 TPD52L1 OAS3 ST18 AGT PHACTR2 COL15A1 HEBP2 ATP1B3 F13A1 DUSP5 MUC4 LAMA3 CDCA4 MME GPC3 QKI
DCPH1 PLCG2 SERPINA5 MAP4K3 ATP6V1D HSPA13 AKR1C3 CHI3L1 RASGRP1 FCGR3B PNN KCTD3 TOB1 SAP30 SH3YL1 FGB TP53BP2 ENPEP MX1 TWSG1 RBM26 CCP110 SQOR IER5 CCDC86
FGG CA2 AMDHD2 ITGA6 RBBP8 ARHGAP29 TAX1BP1 APOB GOLM1 TACSTD2 PDGFC METRN PROM1 EMP1 KRT19 IFIT3 ZNF160 COL11A1 COL6A2 CYP3A5 FGF9 ZNF395 EZR IFIT2 PVALB
RGCC LYZ SCRG1 ADGRG6 EVI2A CRIP1 MXRA5 ESR1 CANT1 FGFR2 TBC1D9 ANKRD28 USP25 RASA4 PTX3 MAN2A1 TOX3 NT5E ACSL1 FGFR1 CPT1A BTK CEACAM1 BLNK WSB1
SLC20A1 RPS4Y1 MECOM ANXA4 HEPH ORM1 SPINK1 EIF5B MFAP5 IKZF1 CDKN1B SLBP GNAS AHNAK IFIT1 SLC29A1 CAMP COL5A2 ZNF281 PBLD BTG3 FGFR3 ITGB4 TM4SF4 MYBL1
PKP2 STK39 TAOK1 TGFBR3 DUSP6 MORC2 TXNIP NR3C1 ABHD3 HSD17B2 EMX2 ANXA5 PDZK1 RGL2 PLCB1 SRGN
